Organism: Homo sapiens
Source: Enrichr library Drug Perturbations from GEO
Set type: genes differentially expressed after treatment with a drug or compound
Resource: http://www.ncbi.nlm.nih.gov/geo/

Up-regulated or higher (468):
ABL2 ACOD1 ACSL1 ACSL4 ACVR2A ADA ADAM17 ADAMTS5 ADGRE1 ADM ADRB2 ADTRP AHR AKR1C3 ALCAM APOBEC3A APOD APOL3 ARL5B ARRDC3 ARRDC4 ATL1 ATP2B1 ATP2B1-AS1 B4GALT1
BABAM2-AS1 BAMBI BAZ1A BCAR3 BCL11A BCL3 BCOR BID BIRC3 BRD2 BTG1 BTG3 C11orf96 C17orf58 CAMSAP2 CASP5 CBR3 CCDC117 CCL1 CCL15-CCL14 CCL2 CCL20 CCL23 CCL3 CCL4
CCL5 CCL7 CCL8 CCNE2 CCR7 CCRL2 CD274 CD40 CD44 CD55 CD80 CD83 CDC42EP2 CDKN2B CEMIP2 CEP120 CFLAR CH25H CHI3L2 CHST2 CLCF1 CLEC4D CLEC4E CLEC5A CMPK2
CNKSR3 CRELD2 CRIM1 CSF1 CSRNP1 CXCL1 CXCL10 CXCL11 CXCL2 CXCL3 CXCL8 CYP27B1 CYP2S1 CYP7A1 DAPP1 DCLRE1B DCP1A DDX21 DENND4A DENND5A DEPDC7 DEPP1 DNAJA1 DNAJB1 DNAJB4
DNAJB5 DNAJB9 DNAJC3 DUSP10 DUSP2 DUSP5 DYRK3 EBI3 EDEM1 EHD1 ELF4 ELOVL7 ENC1 EPB41L3 EPM2AIP1 ERAP2 EREG ERRFI1 ETS1 ETS2 ETV3 EXOC8 EZH2 F3 FAM107B
FAM177A1 FAM20A FAS FCGR2B FCGR3A FCRLB FFAR2 FICD FJX1 FKBP5 FLT1 FOLR3 FOSL2 FOXO3B FPR3 FRMD7 FSCN1 FUT4 G0S2 GADD45A GADD45B GADD45G GALNT4 GBP1 GBP2
GBP3 GBP5 GCH1 GCNT2 GEM GIMAP8 GLRX GPR132 GPR18 GPR183 GPR84 GRAMD2B HCAR3 HEY1 HIVEP1 HIVEP2 HMGCR HMGCS1 HOMER1 HRH1 HS3ST3B1 HSD11B1 HSPA1A HSPA1B HSPA5
HTATSF1P2 HYOU1 ICAM1 IDO1 IER3 IFI44 IFIH1 IFIT1 IFIT2 IFIT3 IFIT5 IFNB1 IFNGR2 IL10 IL10RA IL12B IL15 IL15RA IL18 IL1A IL1B IL1RN IL23A IL6 IL7R
INHBA INSIG1 IRAK2 IRF1 IRF8 ISG15 ISG20 ITGAV ITGB8 ITPRIP JAG1 KCNJ2 KDM6B KIF1B KITLG KLF4 KLF7 KLHL28 KMO KYNU LACC1 LAMP3 LCOR LDLR LIF
LINC00158 LINC00621 LINC01003 LINC01093 LINC01465 LOC100130360 LOC100133660 LOC100286909 LOC100287628 LOC100288617 LOC100288675 LOC100289049 LOC100506718 LOC100506935 LOC284242 LOC285628 LOC374443 LOC401317 LOC440896 LOC643072 LOC644090 LOC731424 LRIF1 LRP12 LRRC32
MAFF MAMLD1 MAOA MAP2K3 MAP3K4 MAP3K8 MARCHF3 MARCKS MARCKSL1 MASTL MB21D2 MCL1 MFSD2A MGAM MIR155HG MIR22HG MIS12 MMP12 MOB3C MRC1 MS4A7 MSANTD2 MSC MTF1 MXD1
MYC N4BP1 N4BP2L1 NAB1 NAMPT NAT1 NBN NCF1 NCF1C NCR3LG1 NDEL1 NDP NEMP1 NFE2L3 NFIL3 NFKB1 NFKB2 NFKBIA NFKBID NFKBIE NFKBIZ NINJ1 NLRP3 NOCT NR4A2
NR4A3 NUCB1 NUS1 NUS1P3 OAS3 OASL OLR1 OSR2 PALM2AKAP2 PAN3-AS1 PANX1 PDE4B PDZRN4 PELI1 PFKFB3 PI3 PIK3R3 PIK3R5 PIM1 PIM2 PIM3 PLAGL2 PLAT PLEKHF2 PMAIP1
PNRC1 POLR3C PPIF PPM1K PPP1R10 PPP1R14C PPP1R15A PPP1R15B PPP1R18 PPP3R1 PPP4R2 PRDM1 PRPF39 PSTPIP2 PTGER2 PTGER4 PTGS2 PTX3 PVR RAB33A RAP2C RAPGEF2 RAPH1 RARRES1 RASGEF1B
RASGRP1 RASL11A RASSF5 RBM42 RBMXL1 RC3H1 RCAN1 REL RELB RHOB RHOU RIOK1 RIPK2 RND1 RND3 RNF144B RNF19B RSAD2 RYBP SAMSN1 SCARF1 SDC4 SDF2L1 SERPINB9 SERPINE1
SESTD1 SGMS1 SGMS2 SGPP2 SIAH2 SKIL SLA SLAMF1 SLC19A2 SLC1A2 SLC1A3 SLC2A6 SLC41A2 SLC7A11 SLFN11 SLFN5 SMAD7 SNAPC1 SNHG15 SNHG5 SNIP1 SOCS2 SOCS3 SOD2 SPECC1L
SPRED1 SRGN SRSF6 STARD4 STARD5 STAT4 STAT5A STK17A STK17B STK26 STX11 SUCO SUPV3L1 TANK TCF7L2 TCHH TIFA TIMP1 TIPARP TLNRD1 TLR2 TLR7 TMEM135 TMEM255A TMEM52B
TMPO TNF TNFAIP2 TNFAIP3 TNFAIP6 TNFAIP8 TNFRSF9 TNFSF9 TNIP3 TOPORS TP53INP2 TPBG TRAF1 TRIP10 TSLP TTC32 TWIST1 UAP1 UBP1 USP12 USP6NL VIM WBP4 WTAP YRDC
ZBTB10 ZBTB5 ZC3H12A ZC3H12C ZC3HAV1 ZFAND2A ZFC3H1 ZFP36 ZFP36L2 ZFX ZFY ZNF136 ZNF165 ZNF189 ZNF260 ZNF267 ZP3 ZXDA

Down-regulated or lower (132):
- ZNF227 (zinc finger protein 227)
- CALHM2 (calcium homeostasis modulator family member 2)
- DSP (desmoplakin)
- SPSB2 (splA/ryanodine receptor domain and SOCS box containing 2)
- ZNF652 (zinc finger protein 652)
- SLAMF6 (SLAM family member 6)
- TLR5 (toll like receptor 5)
- CNOT8 (CCR4-NOT transcription complex subunit 8)
- HOXC13 (homeobox C13)
- TRIM32 (tripartite motif containing 32)
- WNT5B (Wnt family member 5B)
- CSRP2 (cysteine and glycine rich protein 2)
- TOGARAM2 (TOG array regulator of axonemal microtubules 2)
- LOC100310756 (uncharacterized LOC100310756)
- EGR1 (early growth response 1)
- MRGPRF (MAS related GPR family member F)
- CBFA2T3 (CBFA2/RUNX1 partner transcriptional co-repressor 3)
- FADD (Fas associated via death domain)
- GRPEL2 (GrpE like 2, mitochondrial)
- GPAM (glycerol-3-phosphate acyltransferase, mitochondrial)
- ZNF658 (zinc finger protein 658)
- ETAA1 (ETAA1 activator of ATR kinase)
- GPR65 (G protein-coupled receptor 65)
- CRTAM (cytotoxic and regulatory T cell molecule)
- NFXL1 (nuclear transcription factor, X-box binding like 1)
- KLHDC8B (kelch domain containing 8B)
- SPATA12 (spermatogenesis associated 12)
- DDIT4 (DNA damage inducible transcript 4)
- FOS (Fos proto-oncogene, AP-1 transcription factor subunit)
- HEXIM2 (HEXIM P-TEFb complex subunit 2)
- DNAAF2 (dynein axonemal assembly factor 2)
- TRMT5 (tRNA methyltransferase 5)
- IRF2BP2 (interferon regulatory factor 2 binding protein 2)
- GIMAP6 (GTPase, IMAP family member 6)
- PIK3IP1 (phosphoinositide-3-kinase interacting protein 1)
- KCNMA1 (potassium calcium-activated channel subfamily M alpha 1)
- KIAA0232 (KIAA0232)
- GIMAP2 (GTPase, IMAP family member 2)
- TNFRSF12A (TNF receptor superfamily member 12A)
- CDKN1B (cyclin dependent kinase inhibitor 1B)
- CDCA4 (cell division cycle associated 4)
- GPAT2 (glycerol-3-phosphate acyltransferase 2, mitochondrial)
- C17orf100 (chromosome 17 open reading frame 100)
- BBS12 (Bardet-Biedl syndrome 12)
- LIPT1 (lipoyltransferase 1)
- FRAT1 (FRAT regulator of Wnt signaling pathway 1)
- PDIK1L (PDLIM1 interacting kinase 1 like)
- ZNF57 (zinc finger protein 57)
- UHRF2 (ubiquitin like with PHD and ring finger domains 2)
- ZNF232 (zinc finger protein 232)
- MIDEAS (mitotic deacetylase associated SANT domain protein)
- CHAC1 (ChaC glutathione specific gamma-glutamylcyclotransferase 1)
- ZNF616 (zinc finger protein 616)
- SPRY2 (sprouty RTK signaling antagonist 2)
- OXSM (3-oxoacyl-ACP synthase, mitochondrial)
- C15orf61 (chromosome 15 open reading frame 61)
- SAMD13 (sterile alpha motif domain containing 13)
- ZNF589 (zinc finger protein 589)
- PARS2 (prolyl-tRNA synthetase 2, mitochondrial)
- FAM78A (family with sequence similarity 78 member A)
- SLC3A2 (solute carrier family 3 member 2)
- HERC2P9 (HERC2 pseudogene 9)
- TIGD2 (tigger transposable element derived 2)
- DBP (D-box binding PAR bZIP transcription factor)
- RNF113A (ring finger protein 113A)
- ATF4 (activating transcription factor 4)
- HHEX (hematopoietically expressed homeobox)
- POC5 (POC5 centriolar protein)
- RGS2 (regulator of G protein signaling 2)
- LOC100131993
- CHAMP1 (chromosome alignment maintaining phosphoprotein 1)
- TMCC3 (transmembrane and coiled-coil domain family 3)
- SLC20A1 (solute carrier family 20 member 1)
- DUSP7 (dual specificity phosphatase 7)
- RASL11B (RAS like family 11 member B)
- FRAT2 (FRAT regulator of Wnt signaling pathway 2)
- MIR21 (microRNA 21)
- NCAPH (non-SMC condensin I complex subunit H)
- LOC284023
- KLHL21 (kelch like family member 21)
- CIPC (CLOCK interacting pacemaker)
- ROR1-AS1 (ROR1 antisense RNA 1)
- ZNF415 (zinc finger protein 415)
- ZNF331 (zinc finger protein 331)
- RTN4R (reticulon 4 receptor)
- BRPF1 (bromodomain and PHD finger containing 1)
- LOC100507168
- SERTAD2 (SERTA domain containing 2)
- DCP1B (decapping mRNA 1B)
- TOB1 (transducer of ERBB2, 1)
- BCDIN3D (BCDIN3 domain containing RNA methyltransferase)
- DYRK2 (dual specificity tyrosine phosphorylation regulated kinase 2)
- CXCR4 (C-X-C motif chemokine receptor 4)
- CDC42EP3 (CDC42 effector protein 3)
- PRIM1 (DNA primase subunit 1)
- YPEL4 (yippee like 4)
- CITED2 (Cbp/p300 interacting transactivator with ED-rich tail 2)
- MTFR2 (mitochondrial fission regulator 2)
- JSRP1 (junctional sarcoplasmic reticulum protein 1)
- ARRDC2 (arrestin domain containing 2)
- PPP1R3D (protein phosphatase 1 regulatory subunit 3D)
- FAM43A (family with sequence similarity 43 member A)
- IFI16 (interferon gamma inducible protein 16)
- SPRY1 (sprouty RTK signaling antagonist 1)
- CEP192 (centrosomal protein 192)
- ZNF133 (zinc finger protein 133)
- LILRA4 (leukocyte immunoglobulin like receptor A4)
- DDIT3 (DNA damage inducible transcript 3)
- ZSCAN16 (zinc finger and SCAN domain containing 16)
- ZBTB21 (zinc finger and BTB domain containing 21)
- NINL (ninein like)
- S100A4 (S100 calcium binding protein A4)
- CEBPA (CCAAT enhancer binding protein alpha)
- IL9R (interleukin 9 receptor)
- ALOX5AP (arachidonate 5-lipoxygenase activating protein)
- TXNIP (thioredoxin interacting protein)
- DOK1 (docking protein 1)
- CALHM1 (calcium homeostasis modulator 1)
- YAE1 (YAE1 maturation factor of ABCE1)
- HMGB2 (high mobility group box 2)
- WDR53 (WD repeat domain 53)
- PLEKHF1 (pleckstrin homology and FYVE domain containing 1)
- ZNF404 (zinc finger protein 404)
- ORAI3 (ORAI calcium release-activated calcium modulator 3)
- EGR2 (early growth response 2)
- SLC38A2 (solute carrier family 38 member 2)
- RAMP1 (receptor activity modifying protein 1)
- BOLA1 (bolA family member 1)
- LYL1 (LYL1 basic helix-loop-helix family member)
- TNFSF14 (TNF superfamily member 14)
- ZNF184 (zinc finger protein 184)
- C14orf93 (chromosome 14 open reading frame 93)

Gene set: Lipopolysaccharide 11970143 human GSE5504 sample 3483
Study: GSE5504
